# CPC013 PC3 24H-vorinostat-10.0

Organism: Homo sapiens
Source: Enrichr library LINCS L1000 Chem Pert
Set type: genes differentially expressed after treatment with a drug or compound
Resource: https://clue.io/

Up-regulated or higher (76):
- NPFFR1 (neuropeptide FF receptor 1)
- DKFZP434A062 (uncharacterized LOC26102)
- MYDGF (myeloid derived growth factor)
- RTN3 (reticulon 3)
- PIGF (phosphatidylinositol glycan anchor biosynthesis class F)
- AP1S2 (adaptor related protein complex 1 subunit sigma 2)
- ARHGEF18 (Rho/Rac guanine nucleotide exchange factor 18)
- KCTD14 (potassium channel tetramerization domain containing 14)
- PTK2B (protein tyrosine kinase 2 beta)
- MELK (maternal embryonic leucine zipper kinase)
- ARHGAP33 (Rho GTPase activating protein 33)
- EDEM3 (ER degradation enhancing alpha-mannosidase like protein 3)
- HUNK (hormonally up-regulated Neu-associated kinase)
- ZNF355P (zinc finger protein 355, pseudogene)
- MRPS12 (mitochondrial ribosomal protein S12)
- DCAF11 (DDB1 and CUL4 associated factor 11)
- APMAP (adipocyte plasma membrane associated protein)
- PIN1P1 (peptidylprolyl cis/trans isomerase, NIMA-interacting 1 pseudogene 1)
- KLK13 (kallikrein related peptidase 13)
- SRCAP (Snf2 related CREBBP activator protein)
- LASP1 (LIM and SH3 protein 1)
- DTX2 (deltex E3 ubiquitin ligase 2)
- ATP5PF (ATP synthase peripheral stalk subunit F6)
- ITPR1 (inositol 1,4,5-trisphosphate receptor type 1)
- ATXN1 (ataxin 1)
- TAF4 (TATA-box binding protein associated factor 4)
- PPP6R1 (protein phosphatase 6 regulatory subunit 1)
- NEU2 (neuraminidase 2)
- COPS8 (COP9 signalosome subunit 8)
- XK (X-linked Kx blood group antigen, Kell and VPS13A binding protein)
- TM9SF2 (transmembrane 9 superfamily member 2)
- ATXN2L (ataxin 2 like)
- LAMA3 (laminin subunit alpha 3)
- ERC2-IT1 (ERC2 intronic transcript 1)
- NOX4 (NADPH oxidase 4)
- PDE3B (phosphodiesterase 3B)
- ACOX1 (acyl-CoA oxidase 1)
- KCNQ2 (potassium voltage-gated channel subfamily Q member 2)
- HSPH1 (heat shock protein family H (Hsp110) member 1)
- NPAS1 (neuronal PAS domain protein 1)
- NOP14-AS1 (NOP14 antisense RNA 1)
- LGR5 (leucine rich repeat containing G protein-coupled receptor 5)
- COPS7B (COP9 signalosome subunit 7B)
- FAM234B (family with sequence similarity 234 member B)
- PPP2R5D (protein phosphatase 2 regulatory subunit B'delta)
- HUS1 (HUS1 checkpoint clamp component)
- ALDH3A2 (aldehyde dehydrogenase 3 family member A2)
- IFI44L (interferon induced protein 44 like)
- MCTP1 (multiple C2 and transmembrane domain containing 1)
- SMC1A (structural maintenance of chromosomes 1A)
- HLA-DRA (major histocompatibility complex, class II, DR alpha)
- ELK1 (ETS transcription factor ELK1)
- PRAMEF11 (PRAME family member 11)
- FEZ2 (fasciculation and elongation protein zeta 2)
- WASHC3 (WASH complex subunit 3)
- ATP5MJ (ATP synthase membrane subunit j)
- UBTD1 (ubiquitin domain containing 1)
- CASP1 (caspase 1)
- TDRD3 (tudor domain containing 3)
- SLC5A6 (solute carrier family 5 member 6)
- AP1S1 (adaptor related protein complex 1 subunit sigma 1)
- COL6A3 (collagen type VI alpha 3 chain)
- EDA (ectodysplasin A)
- CALU (calumenin)
- PLPBP (pyridoxal phosphate binding protein)
- GK (glycerol kinase)
- CLCN7 (Cl-/H+ antiporter 7)
- GRK6 (G protein-coupled receptor kinase 6)
- DKK3 (dickkopf Wnt signaling pathway inhibitor 3)
- NPM1 (nucleophosmin 1)
- LHFPL6 (LHFPL tetraspan subfamily member 6)
- CPOX (coproporphyrinogen oxidase)
- APOE (apolipoprotein E)
- INPP5B (inositol polyphosphate-5-phosphatase B)
- RARB (retinoic acid receptor beta)
- ATXN10 (ataxin 10)

Down-regulated or lower (50):
AASDHPPT, ACTN4, ACVR1, AP1M2, APC2, ARL4C, ATP5MG, B3GALT1, BHLHE40, BLCAP, CD52, CDC14B, CHD3, COL10A1, CPNE6, CR2, CRB1, CTSE, DCK, DDX3X, DEGS1, DSP, ELK4, EVI2B, FBLN2,
FBXO11, FOSL1, GAPDH, GLOD4, GNPDA1, GPR161, H3C8, HR44, JPT2, KCNJ5, MYBL2, MYO1F, NPRL2, NUP133, OXCT1, PTPRK, RFX5, SH3BP5, SLC25A46, SRC, UTP25, VPS72, XPNPEP1, YJU2, ZC2HC1C
